Dimethyl fumarate_Panc 03.27
Homo sapiens, Harmonizome dataset Tahoe Therapeutics Tahoe 100M Perturbation Atlas

Dimethyl fumarate perturbation in Panc 03.27 cell line (Tahoe Therapeutics)

Set type: drug perturbation
Association: gene-drug perturbation associations by differential expression of gene following drug perturbation
Measurement: gene expression by RNA-seq

Increased expression (100):
PARP14, RNF213, NAV2, MAML2, MACF1, RUNX1, ASPH, SVIL, SMAD3, ITGA2, AHNAK, LAMA4, LAMB3, MUC16, RAD51B, FNDC3B, FUT8, SAMD12, AGAP1, IMMP2L, STAT1, MX1, KRT8, TRIO, YWHAZ,
LPP, ABTB2, SLCO3A1, TPM4, ANXA2, CD44, BACE2, ITGB1, AFDN, SAMD4A, GBE1, DLG1, C3, EZR, ARHGAP26, ARHGEF3, SPATS2L, ZBTB20, PRELID2, NRIP1, MAP4K4, INPP4B, FHIT, SMYD3, FN1,
ITGA3, PTK2, GPRC5A, PATJ, HSP90AB1, MEF2A, SP100, SYT14, ATXN1, AFAP1, INTS6, LAMC2, TXNIP, EIF2AK2, PLAT, KIAA1671, EFNA5, MYH9, PLEKHA5, CLMN, PARP4, SEPTIN9, DOCK5, NDRG1, DSPP,
DDX60, TANC2, SULF2, DST, EHF, FLNB, SHANK2, CASK, APLP2, EMP1, SIPA1L1, MX2, HMGA2, CD2AP, HSP90AA1, SQSTM1, EGFR, YEATS2, APP, TMSB4X, ASAP2, SKAP2, EXOC4, RIGI, HDAC9

Decreased expression (100):
- PTMA (prothymosin alpha)
- RPS6 (ribosomal protein S6)
- GAPDH (glyceraldehyde-3-phosphate dehydrogenase)
- KRT17 (keratin 17)
- EIF1 (eukaryotic translation initiation factor 1)
- RPS3 (ribosomal protein S3)
- RPS8 (ribosomal protein S8)
- RPL35A (ribosomal protein L35a)
- RPS19 (ribosomal protein S19)
- RPL36 (ribosomal protein L36)
- RACK1 (receptor for activated C kinase 1)
- PPDPF (pancreatic progenitor cell differentiation and proliferation factor)
- TMSB10 (thymosin beta 10)
- RPS13 (ribosomal protein S13)
- TAF1D (TATA-box binding protein associated factor, RNA polymerase I subunit D)
- RPS29 (ribosomal protein S29)
- RPL28 (ribosomal protein L28)
- UGCG (UDP-glucose ceramide glucosyltransferase)
- RPL8 (ribosomal protein L8)
- RPL21 (ribosomal protein L21)
- RPS23 (ribosomal protein S23)
- TSC22D2 (TSC22 domain family member 2)
- RPL12 (ribosomal protein L12)
- RPL30 (ribosomal protein L30)
- RPS21 (ribosomal protein S21)
- WWC1 (WW and C2 domain containing 1)
- RPS27 (ribosomal protein S27)
- RPS12 (ribosomal protein S12)
- MT2A (metallothionein 2A)
- G0S2 (G0/G1 switch 2)
- RPL34 (ribosomal protein L34)
- MAL2 (mal, T cell differentiation protein 2)
- RPS14 (ribosomal protein S14)
- RPS27A (ribosomal protein S27a)
- S100A9 (S100 calcium binding protein A9)
- TPI1 (triosephosphate isomerase 1)
- RPL23 (ribosomal protein L23)
- DDIT4 (DNA damage inducible transcript 4)
- GOLGA4 (golgin A4)
- RDX (radixin)
- RPL37A (ribosomal protein L37a)
- CALR (calreticulin)
- RPL18 (ribosomal protein L18)
- S100A6 (S100 calcium binding protein A6)
- MTDH (metadherin)
- RPS15 (ribosomal protein S15)
- RPL9 (ribosomal protein L9)
- MINDY2 (MINDY lysine 48 deubiquitinase 2)
- SMURF2 (SMAD specific E3 ubiquitin protein ligase 2)
- EIF2S2 (eukaryotic translation initiation factor 2 subunit beta)
- IFITM3 (interferon induced transmembrane protein 3)
- FNBP4 (formin binding protein 4)
- EPCAM (epithelial cell adhesion molecule)
- PNN (pinin, desmosome associated protein)
- RPS11 (ribosomal protein S11)
- RPL26 (ribosomal protein L26)
- ARHGAP29 (Rho GTPase activating protein 29)
- NOP58 (NOP58 ribonucleoprotein)
- RPS16 (ribosomal protein S16)
- PABPC1 (poly(A) binding protein cytoplasmic 1)
- RBM25 (RNA binding motif protein 25)
- NFKBIA (NFKB inhibitor alpha)
- SRRM1 (serine and arginine repetitive matrix 1)
- RPL35 (ribosomal protein L35)
- S100A11 (S100 calcium binding protein A11)
- HMGA1 (high mobility group AT-hook 1)
- PSMA7 (proteasome 20S subunit alpha 7)
- RPL27 (ribosomal protein L27)
- KMT2E (lysine methyltransferase 2E (inactive))
- LOC102724023 (glutamine amidotransferase class 1 domain containing 3B)
- RPL32 (ribosomal protein L32)
- RPL10A (ribosomal protein L10a)
- PTP4A2 (protein tyrosine phosphatase 4A2)
- YBX3 (Y-box binding protein 3)
- CLINT1 (clathrin interactor 1)
- LATS2 (large tumor suppressor kinase 2)
- DLC1 (DLC1 Rho GTPase activating protein)
- YBX1 (Y-box binding protein 1)
- IFITM1 (interferon induced transmembrane protein 1)
- EIF5B (eukaryotic translation initiation factor 5B)
- SEC62 (SEC62 preprotein translocation factor)
- RPL5 (ribosomal protein L5)
- PFN1 (profilin 1)
- KTN1 (kinectin 1)
- SRSF11 (serine and arginine rich splicing factor 11)
- RPS24 (ribosomal protein S24)
- RNF145 (ring finger protein 145)
- PRRC2C (proline rich coiled-coil 2C)
- RPL7 (ribosomal protein L7)
- PPP4R2 (protein phosphatase 4 regulatory subunit 2)
- SRP54 (signal recognition particle 54)
- MYL12B (myosin light chain 12B)
- COPB1 (coat protein complex I subunit beta 1)
- CD63 (CD63 molecule)
- NAP1L1 (nucleosome assembly protein 1 like 1)
- CAMLG (calcium modulating ligand)
- RPL36A (ribosomal protein L36a)
- RPL37 (ribosomal protein L37)
- RPS28 (ribosomal protein S28)
- UBE2B (ubiquitin conjugating enzyme E2 B)
